# BRD-K33456231

Organism: Homo sapiens
Source: Harmonizome dataset LINCS L1000 CMAP Chemical Perturbation Consensus Signatures
Set type: small molecule perturbation
Association: gene-small molecule associations by differential expression of gene following small molecule perturbation
Measurement: gene expression by L1000 assay

Increased expression (323):
RPL6 RENBP RPS6 SLC29A3 CASR SYT2 PAMR1 SV2A PRKAR2B DPF3 RPL28 RIMS3 RNASET2 ATOH1 TNFRSF11A APOE PDE6D NEUROD6 RPL13 KCNQ3 TUBA8 HLA-DOA MCOLN3 B3GNT4 SLC17A5
HIF3A GDPD2 RHOH SPHK2 HSPB1 ATP2B3 NDRG4 UBE2M PYCARD GPR50 CNNM2 SERHL2 PAK3 PARM1 DOC2A FCGBP ADRB3 GPR52 PLA2G4C NRCAM MAP2K6 GPA33 PLD1 CHP2 TBX19
PHYHIP EPHA4 MAPRE2 ZCWPW1 SYN1 DNASE1L3 CREB3 PGLYRP4 PSMD8 MAS1 PIGR ADTRP RPL29 FTL CHRNB1 KIR3DL3 ZC3H7B GH1 P2RX4 MADCAM1 TMEM120B BEST2 TEX13B ACSBG1 SLC4A4
CHMP2A ZNF669 CSF1R DNAJA4 EIF5A RAC2 REM1 PSMC4 SYP MYH7B SPRING1 SLC8A2 FOXH1 RNF208 DNM2 ATP13A2 RPL24 SNCB GPR137 CXCR4 PTCH2 CITED2 EIF4A1 SIDT1 RER1
TAF10 RNF186 CAMK2A COG7 CTSG ABHD6 SELENOW CS TDP1 ARRB1 COPS7B SACK1E RPL13A HDAC11 REEP2 CUBN ADRA2B DNAH3 TRPM6 PCDHB1 PCNT CACNG3 HJURP BAIAP3 RAB3D
THRAP3 P2RX2 LINC01260 CYB5A DBP TPSG1 GPX4 PTEN UBE2G2 GET1 TSNAXIP1 CFAP74 RFX2 SSBP3 CD44 GRIN2C ARHGAP44 TBX10 RAPGEFL1 DOP1B WASF1 FIG4 TOM1L2 RAB4B NRXN1
SULT1B1 TSPAN32 MAP3K19 OCA2 SLC8B1 GPRC5D ELK1 MREG HMGA2 MBOAT7 KIAA0513 SNN LOC202181 ATP5F1B BTNL3 AGAP1 ARFIP2 RAB3IL1 OXA1L CPEB1 MYO15A HS6ST1 FSD1 SERPINB8 TM7SF2
AAK1 SOD1 LILRA4 ZNF250 COX5B CDH12 KDELR1 C1QBP MXD3 CACNA1F KCNS1 MYBPC1 ZNF551 ATF6B MGST3 RGS6 DOLPP1 GNG3 NKX2-5 FAU PSMB3 TSPAN7 UGT2B28 C11orf21 MYBL2
FABP7 AP2S1 CA11 LHX6 MANBA GSN CLCA1 RAB5C MRPL12 WHRN CA2 MEP1B CAMK2B GABRD DNAJC7 VRK3 CHGA NCKAP1L TPX2 IGSF1 POU5F1B SCAMP5 EIF3K ZFPL1 OR52A1
COX8A FEV ATP5MF NIPAL2 SIPA1L3 ATP8B2 MPO EYA3 CALB2 AHCYL2 ACLY KLHL1 SULT4A1 OAZ1 KLF3 NTAN1 ABR GDPD3 GABRA1 AP1S2 PRMT2 PLXNA3 VEGFB MT4 PHLPP2
SIRT6 ZNF215 PTMA UAP1L1 FGF1 HPCAL4 PSMB6 FOXN3 HTR5A ILK NTSR1 RUVBL2 DDOST PLEKHJ1 RAC3 CD74 EP400 POLD1 NR2E1 MLEC ZSCAN5A NEURL1 GNAO1 ST6GALNAC4 RPS13
GUCA2B CREG1 KCNA4 ADPRH TLN2 DOCK3 SIGLEC5 FNTB CLN3 ECH1 SIT1 KCNK12 GIPC2 TOMM22 VILL DGKQ DNAH2 OTUB2 FSHB TADA3 C11orf16 VPS13D FCER1G ETHE1 LIMK1
GCK HLA-DQA1 ADAM20 PRSS53 ZDHHC24 MAPT PRPF39 OSM VPS53 CCL17 MAP3K10 PIP4K2B CLEC1A EPHA1 SCAND2P UNC13B BEX1 CYBA RABAC1 NCAPH FAR2 L1CAM COQ6

Decreased expression (338):
KIF26B CCDC144A PLSCR2 LPAR2 TPM1 VGLL3 CYLC2 FAM186A SPTLC3 HGFAC KERA ZNF81 NEK1 SNAI2 F9 TBL1X LPA KNL1 SERPING1 CYP7A1 VTN MANSC1 HTR2C MCF2L2 PTGIS
BGN EXOC6B LMO7 LAMB1 THBS2 GCKR CCL16 MET ADAM8 GYS2 PPEF2 SOX30 CYSLTR1 ESF1 GP6 SEMG2 SMAD2 ZNF80 CT62 LINC00588 CTCF ZNF492 ATF5 UFSP2 CLSPN
AQP9 STAG2 GNGT1 C2orf42 APOOL CPS1 BICC1 PIWIL1 EPPIN TMEM87A RFPL1 SNW1 COL14A1 PRSS21 SLCO1B1 LECT2 MORC1 AIPL1 ZNF613 THPO RNPS1 TM4SF4 CFHR5 CACNA1C ITIH3
FGF12 TNIP3 HERC4 NIN USH2A MAP4K5 VHL STK3 MTIF2 OR1E1 CSN2 PTGS2 NABP1 CCN4 GPSM2 IFNA1 PHF20 C8A KRT34 MAU2 KCNH6 MAGEB3 RNF17 ZNF157 BTN1A1
HAO1 PDZRN4 RS1 SLC34A1 ITGBL1 TMOD2 DHRS1 ABCC2 N4BP1 RAD21L1 THSD4 LRP6 AFM NUP93 LPGAT1 NLGN4Y CLOCK LIPC HMGXB4 RRP15 ATP13A3 F12 CCL7 GTPBP10 ARHGAP6
MFAP5 MTMR7 F13B PAX4 PDGFC IL26 ARL15 PCDHB8 PON1 CEP63 SOCS5 GOSR1 RBM22 KRIT1 IL1A SEMG1 ANKRD7 CYP2C8 ACAN GPR171 GAPDHS UTP14A PDHA2 PCDHGB4 LUC7L2
AP4E1 COL16A1 CLCC1 SERPINA10 IMPG1 CORIN ACOXL EHHADH MASP2 ZNF407 ZNF674 CLCA3P ANKRD36BP2 EML3 MFAP1 FAM13C SERPINC1 MROH9 PDZRN3 SAA3P FGB CFHR4 ADAM2 NR1I3 NEB
CYP39A1 AZI2 SPP2 IL17A FBXO22 TNP2 ECM2 CBX3 CFH CMPK1 CDC42EP3 PRND GADD45A ZNF780B TRPC4 VCAN ZNF814 NOTCH2 BRS3 NSUN7 SECISBP2L F5 SLC2A2 SPO11 SLCO1B3
KRT31 BAIAP2L2 PHLDA1 RBPMS APOF FKBP14 FAHD2A F11 GTPBP2 BRDT OR11A1 F2 LRRC15 IFI16 SEPTIN7 SHCBP1L ABI3BP CEL CSN1S1 TEX12 COL11A1 RASSF9 ECT2 FBXO4 GNA12
CFAP68 PDGFRB APCS ADAM9 MMP2 MAP9 SLC11A2 NAA50 EEF1A1 LAPTM4B CRYGB PDXK TEX30 FGF7 CYP2C9 VPS54 STAMBP CRNKL1 OPRM1 MC3R SLC4A10 CCN6 TRPS1 UBE3C CRTC3
LRP2BP LDHAL6B RTCB CAPZA1 EDNRA BAAT MCM3 ADCY10 LALBA ADH1A DPYSL3 DCN XCR1 FAM66D YIPF4 COL3A1 CCDC121 CSF3R NRG1 PHLDA2 ZNF236 POPDC2 SPARC SEMA3D C6
BRD7 XIAP ANP32B AMELX SDC4 SLC22A1 HAS2 MICAL2 GLRA3 MAGOHB MIOS FOXA1 IFNW1 KISS1 GCM2 OR7A17 PF4V1 CFAP43 ELF3 PTH C4BPB E4F1 BLZF1 RAB9BP1 FAM135A
NR3C1 LMCD1 NHLRC2 IL2 PRKD1 MAML3 DDX4 GUCY2F CYP4F3 VEGFC AADAC KCNB2 PGK2 TSBP1 LCMT2 GNPTAB ITIH4 LMF1 NEMF TLE2 LUC7L3 SLC35F5 TSSK1B EN1 PYROXD1
NDE1 HOMER1 AFAP1 DUT SLC25A31 CYP2E1 DKC1 PDE6H SLC4A1AP MYO7B LGSN NUP42 ARHGAP45
